Gene list: MGS1315 Murine left ventricle E18 v E12p5 GSE51483
Species: Mus musculus
Database: Enrichr library SysMyo Muscle Gene Sets
Study: GSE51483
Set type: genes differentially expressed in disease samples or models against controls
Resource: http://sys-myo.rhcloud.com/

Up-regulated or higher (180):
Plpp7, Ptgds, Nipsnap2, Nabp1, Dusp3, Dmpk, Nceh1, Popdc2, Pxmp2, Ndrg1, Gpr146, Mlxipl, Ccn3, Dnajc28, Gstk1, Abca8a, Art3, Or51e1, Abhd8, Srpx, Ecsit, Carns1, Macrod1, Acsl1, Klf15,
Ppara, Tmem182, Adrb1, Entpd5, Msrb1, Egln3, Ak1, Stk39, Dglucy, Ly6a, Pdk2, Rbfox1, Pde1c, Myom2, Pla1a, Sgk1, Rbp7, Depp1, Lgals9, Immt, Acadvl, Hspb6, Vegfb, Tent5b, Elobl,
Aspn, Smyd1, Hhatl, Kyat1, Grb14, Gcdh, Timp4, Cited4, Mfap5, Lrrc2, Itgb1bp2, Cd36, Ndrg2, Rpl3l, Clec3b, Tnni3, Tmem38a, Bcam, Plin4, Mccc2, Ankrd63, Rfxank, Thbd, Ak3, Fgf18,
Coro6, Pptc7, Tcim, Lancl3, Ddo, Kyat3, Sesn1, Ddt, Ube2m, Pcp4l1, Gpihbp1, Me3, Lynx1, Lepr, Cav2, Ckm, Pde4b, Coq10a, Ckmt2, Aldh6a1, RP23-281H4.12, Asb11, Bckdhb, Gsto1, Klf9,
Gstm7, Atp6v1b2, Ca14, Phyh, Agtr1a, Fgl2, Hibadh, Asb10, Nostrin, Fem1a, Acads, Nqo1, Nt5dc3, Yipf7, Adhfe1, Emp2, Pitpnc1, Prdx5, Mybpc2, Mlf2, Spsb1, Lims2, Rab3a, Dhrs7c, Spop,
Ca4, Cd300lg, Obscn, Krt222, Tuba4a, Cep128, Rgs2, Jam2, Crat, Dcaf11, Igfbp7, Lppos, Lpl, Itga7, Ivd, Plcd3, Rilp, A530016L24Rik, Kcnq1, Fndc5, Lgals3bp, Rgs5, Asb14, Socs2, Gpsm1,
Hsdl2, Plekhf1, Lrg1, Tmem71, Gstm1, Fhl2, Selenbp1, Tmem35a, Clic5, Cavin4, Hadha, Cish, Septin4, Dgat2, Dhrs11, Steap4, Higd1b, Nol3, Plin5, Dpt, Kcnip2, Trabd2b, Sgcg, Pccb, Klhl40,
Coq8a, Mgll, Slc2a4, Perm1, Ifitm3
